Gene set: LJP005 SKBR3 24H-PF-431396-10
Species: Homo sapiens
Database: Enrichr library LINCS L1000 Chem Pert
Set type: genes differentially expressed after treatment with a drug or compound
Resource: https://clue.io/

Up-regulated or higher (103):
- SERPING1 (serpin family G member 1)
- ELANE (elastase, neutrophil expressed)
- MPO (myeloperoxidase)
- SLC26A2 (solute carrier family 26 member 2)
- CBR3 (carbonyl reductase 3)
- FBLN1 (fibulin 1)
- RPS5 (ribosomal protein S5)
- SERPINE2 (serpin family E member 2)
- SORBS2 (sorbin and SH3 domain containing 2)
- ECHDC2 (enoyl-CoA hydratase domain containing 2)
- HBB (hemoglobin subunit beta)
- NME4 (NME/NM23 nucleoside diphosphate kinase 4)
- FAM107A (family with sequence similarity 107 member A)
- HIP1 (huntingtin interacting protein 1)
- TYROBP (transmembrane immune signaling adaptor TYROBP)
- DPP8 (dipeptidyl peptidase 8)
- LIPT1 (lipoyltransferase 1)
- LAPTM4B (lysosomal protein transmembrane 4 beta)
- LTBP1 (latent transforming growth factor beta binding protein 1)
- ORM1 (orosomucoid 1)
- CAV1 (caveolin 1)
- BAG2 (BAG cochaperone 2)
- ALDH5A1 (aldehyde dehydrogenase 5 family member A1)
- NFAT5 (nuclear factor of activated T cells 5)
- FNDC3B (fibronectin type III domain containing 3B)
- SORBS1 (sorbin and SH3 domain containing 1)
- ABCA1 (ATP binding cassette subfamily A member 1)
- HLA-B (major histocompatibility complex, class I, B)
- ADD3 (adducin 3)
- MYB (MYB proto-oncogene, transcription factor)
- OLFML3 (olfactomedin like 3)
- SLC25A14 (solute carrier family 25 member 14)
- EXPH5 (exophilin 5)
- GATM (glycine amidinotransferase)
- DEFB1 (defensin beta 1)
- HIGD1A (HIG1 hypoxia inducible domain family member 1A)
- CYP1A1 (cytochrome P450 family 1 subfamily A member 1)
- GPM6A (glycoprotein M6A)
- CKAP4 (cytoskeleton associated protein 4)
- SLC1A3 (solute carrier family 1 member 3)
- TRA2A (transformer 2 alpha homolog)
- CFD (complement factor D)
- STK26 (serine/threonine kinase 26)
- FOS (Fos proto-oncogene, AP-1 transcription factor subunit)
- F12 (coagulation factor XII)
- SLC39A8 (solute carrier family 39 member 8)
- FOXC1 (forkhead box C1)
- ITM2A (integral membrane protein 2A)
- RETREG1 (reticulophagy regulator 1)
- MT1E (metallothionein 1E)
- FOSB (FosB proto-oncogene, AP-1 transcription factor subunit)
- SATB1 (SATB homeobox 1)
- ZIC1 (Zic family zinc finger 1)
- F8 (coagulation factor VIII)
- PLBD1 (phospholipase B domain containing 1)
- EMP3 (epithelial membrane protein 3 (MAM blood group))
- IFITM1 (interferon induced transmembrane protein 1)
- CELF2 (CUGBP Elav-like family member 2)
- ISG15 (ISG15 ubiquitin like modifier)
- TGFBR3 (transforming growth factor beta receptor 3)
- HLA-C (major histocompatibility complex, class I, C)
- CAPG (capping actin protein, gelsolin like)
- FTO (FTO alpha-ketoglutarate dependent dioxygenase)
- FAM171A1 (family with sequence similarity 171 member A1)
- NPRL2 (NPR2 like, GATOR1 complex subunit)
- NR4A2 (nuclear receptor subfamily 4 group A member 2)
- STC1 (stanniocalcin 1)
- IER3 (immediate early response 3)
- TNFAIP3 (TNF alpha induced protein 3)
- DSP (desmoplakin)
- MXI1 (MAX interactor 1, dimerization protein)
- TXNDC9 (thioredoxin domain containing 9)
- GFOD1 (Gfo/Idh/MocA-like oxidoreductase domain containing 1)
- CKB (creatine kinase B)
- MICB (MHC class I polypeptide-related sequence B)
- GADD45B (growth arrest and DNA damage inducible beta)
- RHOBTB3 (Rho related BTB domain containing 3)
- PDCD4 (programmed cell death 4)
- SNX10 (sorting nexin 10)
- CES1 (carboxylesterase 1)
- GSTO1 (glutathione S-transferase omega 1)
- DLX2 (distal-less homeobox 2)
- LAMA3 (laminin subunit alpha 3)
- EID1 (EP300 interacting inhibitor of differentiation 1)
- IGFBP7 (insulin like growth factor binding protein 7)
- AQP1 (aquaporin 1 (Colton blood group))
- MMP9 (matrix metallopeptidase 9)
- ZNF91 (zinc finger protein 91)
- DIXDC1 (DIX domain containing 1)
- PRR7 (proline rich 7, synaptic)
- CLC (Charcot-Leyden crystal galectin)
- GUK1 (guanylate kinase 1)
- TENT5A (terminal nucleotidyltransferase 5A)
- ESR1 (estrogen receptor 1)
- ERBB4 (erb-b2 receptor tyrosine kinase 4)
- RBP4 (retinol binding protein 4)
- ALDH1A3 (aldehyde dehydrogenase 1 family member A3)
- CTSZ (cathepsin Z)
- FCER1G (Fc epsilon receptor Ig)
- GUSBP3 (GUSB pseudogene 3)
- TIMP3 (TIMP metallopeptidase inhibitor 3)
- BPGM (bisphosphoglycerate mutase)
- EGR1 (early growth response 1)

Down-regulated or lower (89):
- ADGRG2 (adhesion G protein-coupled receptor G2)
- ALCAM (activated leukocyte cell adhesion molecule)
- AOPEP (aminopeptidase O (putative))
- ASNS (asparagine synthetase (glutamine-hydrolyzing))
- ATP1A1 (ATPase Na+/K+ transporting subunit alpha 1)
- ATP1B1 (ATPase Na+/K+ transporting subunit beta 1)
- B4GALT5 (beta-1,4-galactosyltransferase 5)
- BASP1 (brain abundant membrane attached signal protein 1)
- CANT1 (calcium activated nucleotidase 1)
- CASC3 (CASC3 exon junction complex subunit)
- CD55 (CD55 molecule (Cromer blood group))
- CDC20 (cell division cycle 20)
- CDC25B (cell division cycle 25B)
- CEACAM5 (CEA cell adhesion molecule 5)
- CEACAM6 (CEA cell adhesion molecule 6)
- CLTA (clathrin light chain A)
- CNDP2 (carnosine dipeptidase 2)
- COL11A1 (collagen type XI alpha 1 chain)
- CX3CR1 (C-X3-C motif chemokine receptor 1)
- DAG1 (dystroglycan 1)
- DHCR24 (24-dehydrocholesterol reductase)
- DLK1 (delta like non-canonical Notch ligand 1)
- DNAJB1 (DnaJ heat shock protein family (Hsp40) member B1)
- EXT1 (exostosin glycosyltransferase 1)
- F3 (coagulation factor III, tissue factor)
- FGG (fibrinogen gamma chain)
- FILIP1L (filamin A interacting protein 1 like)
- FKBP1A (FKBP prolyl isomerase 1A)
- G3BP1 (G3BP stress granule assembly factor 1)
- GAS1 (growth arrest specific 1)
- GCH1 (GTP cyclohydrolase 1)
- GLOD4 (glyoxalase domain containing 4)
- HK1 (hexokinase 1)
- HLA-DQA1 (major histocompatibility complex, class II, DQ alpha 1)
- HSPA1A (heat shock protein family A (Hsp70) member 1A)
- HSPA8 (heat shock protein family A (Hsp70) member 8)
- HSPH1 (heat shock protein family H (Hsp110) member 1)
- HTRA1 (HtrA serine peptidase 1)
- IGL (immunoglobulin lambda locus)
- INHBB (inhibin subunit beta B)
- KRT14 (keratin 14)
- KRT7 (keratin 7)
- KRT81 (keratin 81)
- LDLR (low density lipoprotein receptor)
- LGALS4 (galectin 4)
- MAGEA3 (MAGE family member A3)
- MSL1 (MSL complex subunit 1)
- MSMB (microseminoprotein beta)
- MUC5B (mucin 5B, oligomeric mucus/gel-forming)
- MYBPC1 (myosin binding protein C1)
- NEAT1 (nuclear paraspeckle assembly transcript 1)
- NEDD4L (NEDD4 like E3 ubiquitin protein ligase)
- NEFL (neurofilament light chain)
- NET1 (neuroepithelial cell transforming 1)
- NPY (neuropeptide Y)
- PACSIN2 (protein kinase C and casein kinase substrate in neurons 2)
- PFKP (phosphofructokinase, platelet)
- PPP3CA (protein phosphatase 3 catalytic subunit alpha)
- PRUNE2 (prune homolog 2 with BCH domain)
- PSMD3 (proteasome 26S subunit, non-ATPase 3)
- PSMG1 (proteasome assembly chaperone 1)
- PSPH (phosphoserine phosphatase)
- RAD23B (RAD23 nucleotide excision repair protein B)
- RAE1 (ribonucleic acid export 1)
- RBM47 (RNA binding motif protein 47)
- RRBP1 (ribosome binding protein 1)
- SCAND1 (SCAN domain containing 1)
- SEC23B (SEC23 homolog B, COPII component)
- SHB (SH2 domain containing adaptor protein B)
- SHC1 (SHC adaptor protein 1)
- SLC16A3 (solute carrier family 16 member 3)
- SLC7A11 (solute carrier family 7 member 11)
- SOX9 (SRY-box transcription factor 9)
- SPINK1 (serine peptidase inhibitor Kazal type 1)
- SPINT2 (serine peptidase inhibitor, Kunitz type 2)
- SPP1 (secreted phosphoprotein 1)
- SREBF1 (sterol regulatory element binding transcription factor 1)
- STUB1 (STIP1 homology and U-box containing protein 1)
- SYNGR2 (synaptogyrin 2)
- TIMM9 (translocase of inner mitochondrial membrane 9)
- TOP2A (DNA topoisomerase II alpha)
- TSPAN8 (tetraspanin 8)
- TXLNA (taxilin alpha)
- TXNRD1 (thioredoxin reductase 1)
- UBE2C (ubiquitin conjugating enzyme E2 C)
- UBE3C (ubiquitin protein ligase E3C)
- WIPF2 (WAS/WASL interacting protein family member 2)
- ZMIZ1 (zinc finger MIZ-type containing 1)
- ZWINT (ZW10 interacting kinetochore protein)
